Organism: Homo sapiens
Source: Harmonizome dataset LINCS L1000 CMAP CRISPR Knockout Consensus Signatures
Set type: gene perturbation
Association: gene-gene associations by differential expression of gene A following perturbation of gene B
Measurement: gene expression by L1000 assay

Increased expression (250):
DHRS2, SERPINB2, CCN3, SPINK1, CFD, CTSZ, G0S2, LGALS3BP, IL13RA2, FABP4, EMP1, KLF6, CLTB, RGCC, AEBP1, EEF1A2, HOPX, SEMA3C, DEPP1, ADH1B, CDA, TRIB3, HOXB6, PLN, TUBA4A,
RTN1, MEIS2, ID1, ALCAM, EREG, NCAM1, TENT5A, RPS4Y1, SNX10, NDRG1, HPGD, PEG3, CADM1, ELN, CHRDL1, GOLGA8A, CHAC1, LAMB3, S100A2, RASA4, EIF1AY, MSX1, HSPA5, GRN, SRPX,
C7, KRT14, PIM1, JMJD6, ZNF432, STMN2, COMP, ZSWIM8, TIMP2, EPS8L2, GRK5, EIF5B, FGFR1, SFTPB, PPP1R15A, BLNK, FBLN1, LPIN1, SHOX2, RHOB, NXF1, CCN5, SLC2A5, PAX6, SORBS1,
ATF3, IFI44, SLC7A1, ISG20, CRCT1, MAOB, GAB2, HNRNPH1, POLR2D, ATF4, GPX3, SAMD9, SERPING1, ISG15, DCN, KLF2, KDM5D, EIF5A, IGFBP6, PRELP, NELL2, SLC38A2, ANK2, ETS1, STIP1,
GZMK, CRYAB, HSPA9, EFEMP1, ELAVL4, PPARG, MX1, BAX, DST, LTB, FTH1, MT1M, ID2, SC5D, APOB, VSIG4, SNX7, SRSF6, CXCL10, CRK, COL14A1, DPYSL3, JAG1, BEX1, SLCO2B1,
NRIP3, UBAP2, HERPUD1, SQLE, COQ8A, TGFBR3, SEC24C, RBMS1, TTR, LMO3, AMIGO2, MMP2, IRAK1, LAMA2, CEACAM1, TLE4, ACKR1, SRSF5, PDE4DIP, MAOA, SH3BGRL3, C4BPA, UBE2B, DSP, APBA2,
HMGCS1, PTGIS, MAPRE2, AKR1C2, SERPINB7, EGR1, MFAP4, IFI44L, PLEKHJ1, MALL, RB1CC1, APOL2, PRAME, FRS2, SLCO4A1, ZBTB16, TPD52L2, AKAP8L, RBM39, RHOD, KRT16, CDC37, SRC, SP140L, CHERP,
PLEKHM1, PPL, YARS1, MYL2, TNXB, ZNF394, TCP1, FLNA, CD302, MAPK1IP1L, FOXO1, CD69, ITSN2, MEN1, KLF7, ABCB6, FOS, ELANE, ABHD3, APOH, RNF125, IFIT3, SRRT, CCT5, NUSAP1,
APH1A, GEM, TPSAB1, PILRB, PNKP, MOXD1, KLF10, FILIP1L, CDK11A, AP5Z1, SULT1C2, KRT19, CSDE1, CENPE, DDX42, YTHDC2, MFNG, ASNS, DEFB1, CCNL2, SPEN, HGD, DLST, ATP1A2, TIMP3,
SNRNP70, HSPA1A, ARHGEF10L, NOSIP, ALAS1, IMPA1, P2RY14, VWF, PTBP1, TUT7, BAG2, ME2, S100A10, PEG10, FHOD3, AK1, TRIM22, SERPIND1, DHRS3, ACADVL, OSR2, FOXD1, ADIPOQ, CTSF, CEBPB

Decreased expression (249):
CXCL14, PLAT, RPA3, TFF1, SLC44A4, SRGN, TFF3, CEACAM5, CCNF, GREM1, POSTN, LXN, BAMBI, TCIM, MMP12, SLC1A1, NNMT, PCK1, PTPRD, ADAM10, MYB, VEGFA, NTS, RARRES1, GLCE,
MMP1, SLC27A2, PCCA, TSPAN12, IGFBP4, CXCR4, TIMM9, COG2, SERPINA1, CXCL6, BASP1, CNIH1, PUDP, DDX11, PLK1, CFDP1, MAGEA3, OPN3, THBS1, DNAJC12, LDB2, GALNT7, MSLN, S100P, WWOX,
GPR137B, FXYD3, ECI1, PDZK1IP1, LOXL2, MRPS33, GALNT3, KCNJ2, QPRT, CETN2, CLDN3, GPR37, LGALS1, PDGFA, MYLIP, AXIN1, RCAN1, BPHL, EXT1, LGALS13, ZBTB18, PXMP2, SATB2, C1orf54, BBOX1,
HSPA2, CAPN6, SEMA5A, XPNPEP1, EFNB2, IFT27, GALC, ADRA2A, PYCARD, SIDT2, TOX3, PIP, UTP14A, TSEN2, PTEN, MUC2, COBL, PPM1H, ATMIN, L1TD1, MAP7, CALR, TMEM158, TMEM14B, PBX1,
ARL3, TSPAN1, GRB7, SKIC8, PDZK1, TMT1A, GUCY1B1, GLIPR1, SEPHS1, PIGK, NXT1, PITX3, MRTFB, FGGY, THY1, GATM, STEAP1, IKBKE, TIMM17B, TSPAN6, ALDH6A1, ABHD6, ASXL2, DCTPP1, TMEM38B,
BPIFA1, CYBRD1, ABCC4, DERA, KRCC1, MUC4, OLFM4, IMPA2, AGR2, EPCAM, ATP5MC1, MAGEA12, GALNT6, SLC25A37, LYRM4, IRF6, MYCL, SLC25A13, CD9, CXCL1, CLCA1, SMAD6, RPL39L, TADA3, MSMB,
SERPINB6, CMC2, TPBG, GPD1L, HSD17B8, CDKN1B, ANO10, SELENOT, TUBB6, ELOB, BCL11A, APOO, FCGBP, DCXR, CYP1B1, P4HA1, RXYLT1, NME4, MANSC1, MAGED2, AKR7A2, PITPNC1, SELENBP1, METTL9, TSNAX,
DACH1, ANXA6, LGALS3, DIXDC1, ST6GALNAC5, UGT2B17, SSR1, HILPDA, FKBP14, TGIF1, TMEM231, OXTR, KRT20, MID1, SLC2A4RG, LYPD1, BDH2, ARL6IP5, ERLIN2, XK, NME3, SLC4A4, EFNA4, HACD1, SLC39A8,
HMGCS2, SCARB2, MAN1C1, CALML4, CBX5, KNOP1, SPINK4, BDH1, CDH17, LAMC1, PLSCR4, FJX1, EPHB2, PKP2, SPINT2, SCPEP1, UQCRC2, GRAMD1C, CA12, VOPP1, DDX10, ANXA2, ORAI3, TDP1, OSBPL10,
FOXF1, PCYOX1L, PCGF2, CDK14, ZBTB38, RAB4A, UGT2B15, AKT1, SLC2A10, THAP11, DNASE1L3, NSL1, JAM3, VIM, SLC2A3, SERPINE2, ADD3, MLF1, KAZN, LPAR2, COLEC12, ATP2C2, ACP5, PHACTR2

Set: FUS
FUS RNA binding protein. This gene encodes a multifunctional protein component of the heterogeneous nuclear ribonucleoprotein (hnRNP) complex. The hnRNP complex is involved in pre-mRNA splicing and the export of fully processed mRNA to the cytoplasm. This protein belongs to the FET family of RNA-binding proteins which have been implicated in cellular processes that include regulation of gene expression, maintenance of genomic integrity and mRNA/microRNA processing. Alternative splicing results in multiple transcript variants. Defects in this gene result in amyotrophic lateral sclerosis type 6. [provided by RefSeq, Sep 2009] (NCBI Entrez Gene Database, 2521)
Link: https://ncbi.nlm.nih.gov/gene/2521
